# BVT-948

Organism: Homo sapiens
Source: Enrichr library LINCS L1000 Chem Pert Consensus Sigs
Set type: genes differentially expressed after treatment with a drug or compound
Resource: https://maayanlab.cloud/sigcom-lincs/#/Download

Up-regulated or higher (244):
MUC5AC, ASNS, RIPK2, PDGFA, HMOX1, CXCL1, ADGRL4, CCL18, GDF15, SQSTM1, NEFM, FOXG1, TM9SF3, PDLIM4, BBOX1, COXFA4L2, RBP4, UPP1, TIMM9, BCL3, NDRG1, NMB, NTRK2, ATF3, PARP6,
STC2, ANKRD11, GEM, CCNB1IP1, MAFB, JAG1, CHAC1, AVEN, SLC25A6, CDKN1A, VWF, WDR7, CCN2, DUOX2, EPHA2, KCNJ16, TIPARP, LYZ, GPX2, PLVAP, SLC39A4, PIK3IP1, ADGRL2, CA2, ADIRF,
MT1HL1, GNAS, CXCL2, FHL2, RGS4, CEMIP, PFKFB3, GADD45B, GMDS, FBN2, GPI, GTPBP8, ISLR, RAP1GAP, FOSB, DDX10, UCHL1, DUSP6, LARP6, CCN1, PCK1, FNTA, IRF1, SERPINA1, CA12,
ANXA3, CLDN7, NRN1, PLAUR, ZNF91, THBD, GREM1, SCG5, NR4A1, RETREG1, RPL36, ZFAND1, PNKP, IGFBP5, F3, STUB1, ADAMTS5, ERCC1, MAST4, NFKBIA, ARPP19, CD40, ASS1, KCNJ2, GCLM,
PPP1R15A, TIE1, HSPA6, VPS51, GPNMB, BGN, TGIF1, TCN1, CEBPG, ID1, ADM, RORA, HBEGF, RGCC, FOXO1, KDM7A, POLR1D, FOSL1, TICAM1, STATH, TNFAIP6, DSG3, FOS, CSRP2, EIF3G,
TTC17, ADRM1, MAGEA3, MAFF, LMCD1, HSPH1, SPHK1, CIAO3, SERPINB5, TFF3, PMAIP1, ZNF423, VEGFA, AREG, MT1F, MT1G, ANXA1, ME3, NFIL3, ZC2HC1A, IMP4, KLF2, MT1H, ICAM2, MT1M,
TFF1, TSPYL5, MMP9, LSM5, DLC1, JUNB, KLF5, ATF4, ARMCX1, DEPP1, EIF3D, ALDOB, KLF6, RGS16, DUSP5, POLR2I, IRF6, PTX3, CYP4F3, MSLN, MSMB, PGF, IMPDH2, MT1X, DDAH1,
CCL20, PLOD2, INHBA, DNAJB9, CXCL3, CRYAB, KRT14, TGFBI, BMP2, EFNB2, ACKR3, JUN, RELB, LAMC2, CHI3L1, DDIT3, EML1, S100P, CYP1A1, KLF4, DDIT4, G0S2, KLF7, IER3, CXCL8,
EEF1D, CCDC86, IFRD2, RFTN1, PHLDA1, LIPG, SLC6A14, CSF2RB, FBXL12, CNOT4, NEBL, CSTA, IPO13, PLEKHB1, GADD45A, RRAGD, IFRD1, RND3, GSTP1, ARHGEF2, HMGA1, TRIB3, FOXD1, TNFAIP3, HERPUD1,
DUSP3, EGR1, PLAU, KCNJ15, STC1, MMP12, RBM34, MYC, PER1, XBP1, ARG2, ZFP36, VGLL4, ITGB4, SOD2, CCNL1, GABPB1, MKNK2, ZBTB16

Down-regulated or lower (245):
ABCD3, ACSL5, ACTG2, ACTR2, ADAM9, ADH1B, AGR2, AK4, AKAP7, ALOX5AP, ANP32E, ANXA5, AP1S2, APOD, ARL6IP5, ARPC5, ATG3, ATP2B4, AURKA, B4GAT1, BASP1, BCHE, BIRC5, BMI1, BST2,
C1GALT1C1, C1QTNF3, C3, CALD1, CAPRIN1, CBR4, CBX1, CCNA2, CCNF, CD99, CDC123, CDC25C, CDC42EP4, CDH11, CDK1, CDK2AP1, CENPF, CGA, CILP, CKAP4, CLEC2B, CLIC4, CNN1, CNP, COL4A2,
COL4A5, COL4A6, COL5A1, COMMD3, CORO1C, CP, CPB1, CPD, CPOX, CRABP2, CRYBG1, CTSZ, CX3CR1, CXCL13, CYB5A, DCAF6, DEGS1, DHCR24, DLGAP5, DNAJC12, DPYSL2, E2F2, EAF2, ECI2, EFHD1,
EMP2, EMP3, EVI2A, F2R, FASN, FBLN1, FBXO9, FLNA, FOXF1, FOXF2, FZD2, GALNT10, GAS1, GDE1, GLIPR1, GLO1, GPATCH8, GPM6A, GSTA4, HDAC2, HERC5, HIP1, HMGB3, HMGN4, HNMT,
HOPX, HPGD, IDH1, IFI16, IFI44, IFI44L, IFI6, IFIT1, IFIT3, IFITM2, IFNGR1, IGF1, IL6ST, IRF8, ISG15, ITGB2, JADE2, JCHAIN, KANK2, KCTD3, KIF20A, KIF2C, LAPTM4B, LASP1, LBR,
LEF1, LGALS1, LIPA, LMNB1, LPCAT1, LSM1, LY6E, LY86, LYPD1, MAD2L1, MAP2K6, MAP7, MARCKS, MARCKSL1, MCUB, MEIS1, MTCL1, MX1, MYD88, MYLK, NAT1, NEK7, NLRP2, NOTCH2, NR2F1,
NSG1, NUSAP1, OAS1, OAS2, OAS3, OLR1, P4HA1, PAGE1, PAGE4, PBK, PBX1, PDIA3, PEG10, PGC, PIEZO2, PIP, PIP4K2B, PLAC8, PLEKHF2, PLK1, PNMA1, PNMA2, PON2, PON3, PPIC,
PRKCA, PRKCB, PSMA6, PSMD10, PTGIS, PTP4A2, QPRT, RARRES2, RASSF2, RBM3, REEP1, REV3L, RFC2, RHOA, RIN2, RNASET2, RRM2, S100A7, SAP30, SCGB1D2, SCGB2A2, SCP2, SCUBE2, SEC23A, SEZ6L2,
SFRP4, SH3BGRL, SLC15A2, SLC1A1, SLC26A2, SLF2, SMPDL3A, SORBS1, SOX11, SPC25, SPCS1, SPINK2, SPON1, SPTSSA, SRC, STK26, STMN1, SUB1, TBC1D8, TCF21, TFAP2A, TFPI, TM4SF1, TMEM14A, TMEM14B,
TMEM165, TNFSF10, TOP2A, TOX3, TPD52, TRAM1, TRIB2, TRIM14, TRIM38, TSPAN12, TSPAN13, TXNDC9, TYRP1, UBP1, UGT2B17, USP7, VAMP8, WASF1, WWTR1, ZCCHC24
